# BRD-K99252563_QL-XII-47_HS578T_24_h_1.11_um

Organism: Homo sapiens
Source: Harmonizome dataset LINCS L1000 CMAP Signatures of Differentially Expressed Genes for Small Molecules
Set type: small molecule perturbation
Association: gene-small molecule associations by differential expression of gene following small molecule perturbation
Measurement: gene expression by L1000 assay

Increased expression (24):
- 1060P11.3
- APOD (apolipoprotein D)
- ATP8B4 (ATPase phospholipid transporting 8B4 (putative))
- BIRC3 (baculoviral IAP repeat containing 3)
- CA2 (carbonic anhydrase 2)
- CDCP1 (CUB domain containing protein 1)
- COL6A1 (collagen type VI alpha 1 chain)
- FERMT1 (FERM domain containing kindlin 1)
- GPX2 (glutathione peroxidase 2)
- H3-3B (H3.3 histone B)
- HSPA1A (heat shock protein family A (Hsp70) member 1A)
- IGHD (immunoglobulin heavy constant delta)
- INAVA (innate immunity activator)
- IRS2 (insulin receptor substrate 2)
- KRT81 (keratin 81)
- MKNK2 (MAPK interacting serine/threonine kinase 2)
- MMP12 (matrix metallopeptidase 12)
- MMP3 (matrix metallopeptidase 3)
- NT5E (5'-nucleotidase ecto)
- PLK1 (polo like kinase 1)
- PODXL (podocalyxin like)
- REG1A (regenerating family member 1 alpha)
- SYNM (synemin)
- ZNF331 (zinc finger protein 331)

Decreased expression (49):
ASNS DDIT4 OPN3 SC5D SQLE DHCR24 FDFT1 SLC7A11 IDI1 RGS1 RHOB DNAJA3 HSD17B11 FNBP1L UCHL1 NAT1 LGALS3BP WNT5A MSMO1 EBP NSDHL LIPA IFI6 PDLIM1 DHCR7
ATF5 PCK2 LRRC17 AKR1C1 LOXL1 TMEM14A PHGDH ME1 CYP51A1 CLU LAMP5 MLLT11 AKR1C2 AKR1C3 PPP1R3C HMGCS1 INSIG1 CYB5A CTSH SDC2 ATP1B1 PON2 EIF4EBP1 IGF2BP3
